Organism: Homo sapiens
Source: Enrichr library L1000 Kinase and GPCR Perturbations
Set type: genes differentially expressed after knockdown, knockout, mutation or overexpression of the named gene
Resource: https://clue.io/

Up-regulated or higher (300):
SLC2A11, RBMXL2, PCDHA3, OGFOD3, FASTKD2, ANKRD26, FOXB1, CYP26A1, LOC100506571, SCAI, GRTP1, SLC24A1, QTMAN, SUGP1, OR7A17, ADAMTSL4, MMP24, LOC730227, LRRC37BP1, CADPS, CCDC82, OCLM, HTR7P1, HOXD9, EDA,
MEAK7, CACNA1I, OR7E19P, PRRG2, NTN3, LINC01565, PSG1, PDS5B, KPTN, BCAT2, STK38, WNT1, CST8, DNAH3, ZNF771, EYA3, SDK2, TAS2R7, TTTY2, S100A5, MED14, FOXA2, SHH, RARS2, SUPT20H,
CFAP410, CCZ1, CHRNE, TRPC4, GRIA1, ZNF135, PLEKHA8P1, KCNC2, FSHB, MILR1, FGF3, SUPT7L, SLC4A5, TMEM151B, BFSP2, HUS1, PPP4R4, NPVF, CEP41, KLHL35, CACNA1C, TACR1, SARDH, CACNA1G, RGS6,
PPIEL, CDC42EP2, MSR1, SLC9A5, WBP4, GRAP, PCDHA5, EFNB1, DRD3, EMC1, L2HGDH, STEEP1, BTRC, COL19A1, ZC4H2, HIF3A, NUDT7, GPATCH8, ASMTL-AS1, OR1E1, LOC100130354, DHRS12, SCIN, LOC284244, RASGRF1,
H3C12, SNTG2, BAZ2A, KRT19P2, GUCY2D, AVPR1A, AQR, HES2, TMEM212, NYX, TRBC2, NPBWR2, MAGIX, RORB, ZKSCAN5, NUFIP1, LOC145678, ZNF224, ELAC2, GLP2R, CROCC, SLC2A8, RERE, CYP2R1, RRH,
KIF25-AS1, HSF2BP, SP3P, ERICH1, PBOV1, RPS24, TMC7, POU2F2, CBX8, SIX5, GPR161, LOC100130741, SEMA4F, RBMS2, SRP14, MAGEL2, PDPN, FAM120C, RREB1, CSF3, ADPRH, KLHL29, FOXP3, PDCD11, LINC00474,
KRT37, SYNGR4, FOXD2, OPRK1, DAGLA, TUBGCP4, RPL7, VENTXP1, IFNW1, FGF23, GJA4, CALML3, SLC7A4, SIGLEC8, FGF8, MARK2, IVD, SIK2, KRT8, PTGDR2, ATPAF2, MIP, GH1, RPL37, WSCD2,
PFN1, TINAGL1, C5AR2, OR2J2, NLE1, VPS53, TIMM8A, CCDC57, GDF11, GRM8, CHRNB3, CRYBA1, UBE3A, KLF17P1, NENF, SLC49A3, DDR1-DT, UBC, IKZF2, ARVCF, SSTR3, GH2, SLC25A42, THRA, EPHA5,
GOLGA6A, FAM66D, JAK3, CPLANE2, SPTLC3, LHX5, OR7C1, LGALS13, CCNJL, C6orf47, GGT5, SYT12, CNTN5, PCDHA2, C9orf40, ERC2-IT1, VPS11, RNF5, DAB1, AAK1, H4C1, ARHGAP10, H4C13, DLG2, IL11,
PDGFB, CDH20, ARL4D, NEUROG3, TBX6, LOC647070, C1orf35, H2AC4, PAX7, LFNG, PHAF1, N4BP1, ROBO4, ADRB3, HTR1A, LUZP1, STX6, PPARD, AANAT, GAS8-AS1, DOCK9, MYL7, KIAA1654, PEX16, LOC92249,
HYDIN, DISC1, OR2B2, RPS15, KIF26B, SAP18, GNB3, LY6G6D, TBX4, NKX2-8, SOX15, JPH2, GJB5, IFNA6, NXF2, SLC7A5, PAX3, PNMT, ITGB1, APOL2, ITSN1, SHPK, ETV3, ASIP, OMP,
KRIT1, MPL, BOK, CABP5, SLC14A2, MRPL57, SLC6A2, LRRC3, TNKS, ATF7, GARNL3, H3-4, SMG6, TNR, KLK15, DDX4, GPR25, MATN4, TP63, CTDP1, PRMT8, OR1F2P, RRAGB, AVP, ZNF394

Down-regulated or lower (300):
AARS1, ABI2, ACADS, ACRV1, ADAM18, ADGRB2, ADGRE3, ADRA2C, AFF3, AGFG2, AKAP3, AKAP4, AKAP8, AMOT, ANKMY1, ANKS1B, ANKZF1, ANXA2, ANXA7, APAF1, ARHGAP26, ARHGAP33, ARIH2, ATF4, ATF7IP,
ATN1, ATP2B2, AUNIP, BCAN, BNIP1, BRSK2, BTBD2, BUB1, CACNB1, CACNG4, CACTIN, CARM1, CATSPERG, CCDC198, CCL27, CD226, CDC25C, CDKN2D, CENPM, CENPO, CENPT, CEP250, CFAP69, CHMP2B, CHTOP,
CIZ1, CLCN5, CNNM1, COA7, CORT, CPLX2, CPN1, CRACDL, CSPG5, CTBP2, CYCS, CYP2A7P1, CYP2U1, DCAF15, DCLRE1B, DDX11, DEF6, DGKB, DHX29, DLL3, DNAH2, DNAJA3, DNM2, DVL2, DYRK1A,
E2F1, E2F4, EEF1A2, EPOR, EPRS1, ERI2, ERV3-2, ESS2, ETAA1, EXOSC9, F12, FADS1, FAM193B, FAM90A1, FBXO21, FBXO24, FGF6, FKBP8, FLJ13224, FNDC11, FOXM1, FOXN1, FRMD8, GABARAP, GAD2,
GALK2, GIPR, GLE1, GLUD2, GMEB1, GOLGA1, GPATCH4, GPR75, GRK2, GSK3A, GUCA1B, H2AP, H2BC15, HABP4, HCN2, HFE, HIP1R, HOXB8, HOXC11, HROB, HTR5A, IARS2, IDI2-AS1, IL17RC, IL9,
INCENP, IPO8, IPPK, IQCB1, IQCK, ITPK1, ITPKA, JPH3, KATNA1, KAZN, KCNC4, KCNQ2, KCNQ3, KCNV1, KDM4D, KIF20B, KIF22, KIF2C, KIF4A, KLK14, KRI1, KSR1, LAT2, LCN1, LDHC,
LILRA1, LILRA2, LILRA6, LILRB3, LILRP2, LIN7B, LOC399491, LOC441601, LOC81691, LRRC20, LRRC8B, LRRN2, LZTS3, MAPK1, MAPK8IP1, MASP1, MAU2, MED25, MELTF, MIA2, MIIP, MIR622, MKI67, MKRN2, MMP17,
MMP25, MOSPD3, MPPE1, MTA2, MTF1, MTHFR, MVK, MXD3, MYNN, NAA80, NACA2, NCAPH2, NEIL3, NEK2, NFKBIB, NOCT, NR1H4, NRF1, NUP62CL, NUP88, OBP2A, ODF2, OGT, OR2B6, ORC6,
OXCT2, PACC1, PAGR1, PAXBP1, PCNP, PDGFRA, PDHA2, PDPK1, PDPR, PELP1, PES1, PEX5, PFKFB4, PHF7, PHGDH, PHTF2, PIERCE1, PKD2L2, PKMYT1, PLA2G3, PLCB1, PLK4, POFUT2, POLR3F, PRDM11,
PRKAA2, PRKN, PRODH2, PTPN18, QKI, RABL6, RAD52, RAD54L, RAF1, RASSF7, RGR, RGS14, RHBDD3, RIBC2, RNF208, RNF31, RNF34, RPL10, RPSA, S100G, SDHB, SFSWAP, SHANK2, SHCBP1L, SIGIRR,
SIPA1, SLC4A7, SLC7A1, SLITRK2, SMAD9, SNPH, SNTB1, SNX2, SOCS7, SPACA1, SPAG8, SPEF1, SSTR1, STEAP1B, STEAP4, STIL, STMN3, SYT5, TBL2, TEDAR, TEX13B, TFAP4, TMEM183A, TMEM209, TMPO,
TNK2, TOLLIP, TOP3A, TPT1P8, TRAIP, TROAP, TSNAXIP1, TTC21B, TTLL3, TUBB7P, U2AF2, UCP3, ULBP1, VRK1, XAB2, XYLB, YES1, ZBTB7C, ZCCHC4, ZFX, ZNF280B, ZNF384, ZNRF4, ZSCAN5A, ZZEF1

Set: NTRK1 knockdown 96h A549
